# ULK2 knockdown 96h PC3

Organism: Homo sapiens
Source: Enrichr library L1000 Kinase and GPCR Perturbations
Set type: genes differentially expressed after knockdown, knockout, mutation or overexpression of the named gene
Resource: https://clue.io/

Up-regulated or higher (300):
ZMAT5, ZKSCAN7, PCDHGA11, CASP10, ZNF79, MUC3A, TLL2, PTGIR, FABP2, PDCD11, AICDA, SLIT1, INHBE, ESRRB, MYL7, TRAPPC6A, HDAC7, CDIP1, AGFG1, ALOX12P2, PDE1C, OTOF, GTPBP1, TXNIP, EDA,
CD93, MEOX2, TUBG2, IGFBP2, AKAP6, CYP46A1, SPAM1, BAZ2B, TAFAZZIN, TLK2, TMBIM1, DOK1, TRD, PDCD5, LRRC14, TGIF2, CTDSPL, BICRA, GAGE1, MKRN3, GOLGA8H, NEBL, TAF1B, SOX1, CEACAM6,
ZNF157, UNC5B, ABCD4, CANT1, EDEM2, FAM204A, FBXW4P1, ACVR1B, SOX4, RAPGEF4, GABRA6, LY6G6E, HEXA, MYO1F, SAMD14, ALPK1, TOX4, DDO, RAC1, TBX6, SNX5, GRM3, ZNF613, NIPAL3, CCN6,
SDF2, ULK2, TOP6BL, ILF3, HCG9, PPP2R5E, DDX56, PXDN, KCNA4, PCDH11Y, TRAPPC9, CINP, EIF4B, LAMTOR2, HOXC13, SIX2, NCSTN, SOCS3, ARHGAP44, TUBB7P, H2BC7, DNAJC1, CYSLTR2, VIL1, BCL2L13,
NUBP2, NIPBL, MCF2, FAM224A, DYNC1I2, ADCY9, IST1, OR11A1, SNX1, CYP2C9, SPATA1, HECW1, PNP, SEMG2, MRC2, TGFB2, TBC1D31, SMARCA1, B3GALT5, GSDMB, DOCK9, EIF3A, AVIL, MAD1L1, CYP2A7,
BBX, CEACAM3, IER5, MYO19, MUC2, LIAS, PFKFB2, GRIK2, SCRN1, GLCE, VILL, PPY2P, CEACAM4, SCIN, TTLL7, WDR41, SOWAHC, SPATA31C2, BET1, TTTY15, PAX4, ASMTL-AS1, NCK1, OMG, MRE11,
OR2F2, ELOVL5, DRD5, KIF5A, SAMD4B, APBA2, AARS1, UNC5C, MIEF1, MAP2K7, CYREN, ERLIN2, NUDT7, PCDHA2, ARL4D, INTS1, PLA2R1, STK38, CTNNA1, H3C8, OLR1, IL1RAP, PPRC1, CXCL2, ABCD1,
SLC30A4, ARHGEF15, ELSPBP1, GABARAPL3, NUDCD3, CBX8, LOC157562, CDX2, USP49, RACK1, KIR2DS3, OR3A3, GARNL3, MICAL2, TAOK2, IGKV1D-8, MAU2, FGD2, DDX27, CYRIB, BCKDK, SNHG3, SPP1, MAPK7, COL8A1,
CLEC2B, WDTC1, ATXN3, IMPDH2, EPM2A, SHC1, DTWD1, AMBP, PTPRR, MYO7B, NES, DIAPH2-AS1, RFX3, KIAA0753, TUG1, SCN8A, NDST1, ZNF695, PRDM1, CELF3, MGAT1, OR52A1, ZNF639, EFNA5, DDX23,
SMARCA2, MYOD1, CORO1A, MFGE8, TRPC1, STX2, POLL, NOC3L, SMARCC2, KIF25, TMEM161A, MAGEB4, MC2R, NMT1, SLC2A9, PRAMEF10, LRP2BP, PCSK2, KCNMB3, CLDN9, HRH4, ARMH3, HS1BP3, SHFL, UTP25,
STAM2, SLC28A1, CYRIA, MMP16, CRYGC, DGCR2, TARS1, GRIN2B, P2RY4, HOXD11, MAPKAPK5, ONECUT1, LARP6, ASCL1, B4GALT1, DDX42, GNAT3, TVP23B, MAGEB3, CDR1, SLC16A3, CNTNAP3B, OASL, IL9R, SMIM2,
TM4SF5, PRKN, COQ8B, AKAP10, ZFP36, SIGLEC7, QPCTL, BICDL1, HRH3, GLG1, REEP2, MLH3, ABL1, APBB1, BLCAP, SERPINE1, TTTY2, SERINC3, NRP2, KIAA0087, DNAI4, TAF6, OBSCN, ADAMTS20, ST3GAL5

Down-regulated or lower (300):
ACRV1, ACSBG1, ACSBG2, ACVR2A, ADAMTS8, AHCTF1, ALDH1B1, ANKS1B, ANO1, AP1S1, APIP, APOBEC2, APPL1, ARHGAP1, ARRB1, ASCC3, ASTN1, ATF7, ATG3, ATG4B, ATXN7, BFSP2, BOK, BPI, BPY2,
BRCA1, C16orf95, C1S, CA5BP1, CAB39, CADPS, CAMKK2, CAPN11, CAPN15, CBL, CCDC28B, CCDC70, CCDC82, CCDC86, CD47, CD8B, CDC123, CDH18, CDH20, CDK4, CDT1, CEP76, CFAP46, CFL1, CHFR,
CHTOP, CLASP2, CNTLN, CNTN1, COL18A1, COPS7B, CORT, CSN3, CTNNA2, CUL3, CYP26B1, CYP2A7P1, DCAF1, DCAKD, DDB1, DDX52, DECR2, DENND4B, DENND4C, DEPTOR, DHODH, DICER1, DLD, DMAC2L, DMTN,
DMWD, DNAJC2, DNTTIP2, DONSON, DOP1B, DRD3, EIF2B1, EMID1, ENTPD2, EPHA5, EPS15, EXOSC2, FANCI, FASTK, FBP2, FBXO41, FNDC11, FOXRED2, FSCN2, FSCN3, GABARAPL2, GDAP2, GFOD2, GGA1, GJB3,
GMCL1, GP6, GPR107, GRIP1, GRN, GSTT2, H1-3, H2AZ1, HAUS5, HEXB, HNRNPA0, HS3ST1, HSD17B3, HSP90AA1, HSPA4L, HTR7P1, HYAL3, IFT122, IFT57, IGHA1, IGHG1, IGSF3, ILK, INCENP, ISCA1,
ITSN2, IZUMO4, JAK3, JAM3, JPH2, JPT2, KCNH6, KCNQ3, KIF13A, KLHL28, KLK13, KLK15, KRT10, KRT37, KRT84, KRTAP4-7, LAMTOR5, LANCL2, LBR, LLGL1, LOC100128640, LOC100131510, LOC79015, LPAL2, LPAR3,
LRCH1, LRP5L, LSG1, LTC4S, LYRM1, MAN1A2, MAP3K6, MAP3K9, MATR3, MEGF9, MKRN7P, MORC3, MOSPD3, MS4A3, MTDH, MTMR10, MUS81, MYLK, N4BP3, NAA80, NAGK, NCKAP1, NFATC1, NFKB2, NOTCH1,
NTN3, NUDT9, NUP88, ODAM, OR3A1, OTOR, OTUD7B, P2RY1, PAF1, PAK4, PAN2, PARD6B, PARP1, PCNA, PDPR, PGK2, PI4KB, PIN1, PINK1, PISD, PMCHL1, PNLIP, PNMA2, POLR2B, POU3F3,
PPM1G, PPP1R2C, PPP2R2D, PPP2R5A, PRC1, PRRG2, PSG2, PTPN11, PTPRJ, PTTG1, RAB5C, RABIF, RABL3, RBMXL2, RFC5, RHBDL1, RNF11, RNF40, RNF7, RNMT, ROPN1B, RPL32, RPP30, RRN3P1, RUNX2,
SCAND2P, SEC14L4, SERP1, SLC12A1, SLC13A2, SLC17A2, SLC19A1, SLC25A31, SLC4A10, SMC1A, SMG6, SNHG20, SNRNP27, SNTG2, SNX3, SOS2, SOSTDC1, SPATA2L, SPINT3, SRSF2, SS18L1, SSR1, STAP2, STUB1, SYT2,
TACSTD2, TAF6L, TBR1, TBX10, TCEAL1, TCP11, TDRKH, TET3, TFR2, THAP11, THOC1, THRA, TIAM1, TLE1, TLL1, TM2D1, TMEM41B, TNXB, TOPBP1, TOR1AIP1, TRA2B, TRAF2, TRAPPC14, TRAPPC8, TRMT112,
TRPC5, TRPV5, TSC22D2, TSFM, UBE2H, UBE3A, UBE3C, UNC45A, UNKL, UROS, USP32, VAC14, VAV1, VPS37C, WASF3, XPO6, YIF1B, ZBTB48, ZHX3, ZNF41, ZNF460, ZNF493, ZNF510, ZNF771, ZNF8
